# Vismodegib_NCI-H2122

Organism: Homo sapiens
Source: Harmonizome dataset Tahoe Therapeutics Tahoe 100M Perturbation Atlas
Set type: drug perturbation
Association: gene-drug perturbation associations by differential expression of gene following drug perturbation
Measurement: gene expression by RNA-seq

Vismodegib perturbation in NCI-H2122 cell line (Tahoe Therapeutics)

Increased expression (56):
PRELID2 NALF1 FNDC3B NDRG1 LUC7L3 NEK7 STC1 MYO1E ELL2 FAM13A OGA FNDC3A ERRFI1 HSPA9 PTK2 PTGES2 RYBP ERBIN DSCAM CTNNB1 ITGA5 AGO3 ATP2C2 DTNA LAMB3
RICTOR UBR5 RBM39 IER3 PICALM ITGA2 JMJD1C MYO6 NCOA3 MYOF NAV2 HSP90AB1 UBE2B PAFAH1B1 USP15 NPEPPS RAB11FIP1 BACE2 ARHGAP26 GPCPD1 SMG7 KDM6A PELI1 B4GALT5 KRT17
HECTD1 HNRNPC AKAP13 FTL SYNE2 MAP4K3

Decreased expression (66):
- NKD1 (NKD inhibitor of Wnt signaling pathway 1)
- FN1 (fibronectin 1)
- PABPC1 (poly(A) binding protein cytoplasmic 1)
- ROBO2 (roundabout guidance receptor 2)
- ZNF292 (zinc finger protein 292)
- PTMA (prothymosin alpha)
- MCTP1 (multiple C2 and transmembrane domain containing 1)
- VIM (vimentin)
- KIF5B (kinesin family member 5B)
- ELF3 (E74 like ETS transcription factor 3)
- NAMPT (nicotinamide phosphoribosyltransferase)
- RPS6 (ribosomal protein S6)
- GBE1 (1,4-alpha-glucan branching enzyme 1)
- ZFAND3 (zinc finger AN1-type containing 3)
- RUNX1 (RUNX family transcription factor 1)
- LSM14A (LSM14A mRNA processing body assembly factor)
- RNF145 (ring finger protein 145)
- SRPK2 (SRSF protein kinase 2)
- CTNNA1 (catenin alpha 1)
- EEF2 (eukaryotic translation elongation factor 2)
- MACF1 (microtubule actin crosslinking factor 1)
- ASPH (aspartate beta-hydroxylase)
- DNAJC5 (DnaJ heat shock protein family (Hsp40) member C5)
- NHSL1 (NHS like 1)
- GRB10 (growth factor receptor bound protein 10)
- PKM (pyruvate kinase M1/2)
- UBC (ubiquitin C)
- SPAG9 (sperm associated antigen 9)
- ARHGAP21 (Rho GTPase activating protein 21)
- NR3C1 (nuclear receptor subfamily 3 group C member 1)
- ERO1A (endoplasmic reticulum oxidoreductase 1 alpha)
- GOLGA4 (golgin A4)
- PDE4D (phosphodiesterase 4D)
- ANXA2 (annexin A2)
- PUM2 (pumilio RNA binding family member 2)
- PDE10A (phosphodiesterase 10A)
- SF3B1 (splicing factor 3b subunit 1)
- TRIO (trio Rho guanine nucleotide exchange factor)
- RTN4 (reticulon 4)
- MGAT5 (alpha-1,6-mannosylglycoprotein 6-beta-N-acetylglucosaminyltransferase)
- DENND4A (DENN domain containing 4A)
- UBE2D3 (ubiquitin conjugating enzyme E2 D3)
- RPL26 (ribosomal protein L26)
- ARL5B (ARF like GTPase 5B)
- HNRNPA2B1 (heterogeneous nuclear ribonucleoprotein A2/B1)
- MAP4K4 (mitogen-activated protein kinase kinase kinase kinase 4)
- GAPDH (glyceraldehyde-3-phosphate dehydrogenase)
- AHNAK (AHNAK nucleoprotein)
- ELOF1 (elongation factor 1)
- PCBP2 (poly(rC) binding protein 2)
- B2M (beta-2-microglobulin)
- PPP1R15A (protein phosphatase 1 regulatory subunit 15A)
- HSP90AA1 (heat shock protein 90 alpha family class A member 1)
- HSP90B1 (heat shock protein 90 beta family member 1)
- MARCHF6 (membrane associated ring-CH-type finger 6)
- HSPH1 (heat shock protein family H (Hsp110) member 1)
- AFF4 (ALF transcription elongation factor 4)
- BBX (BBX high mobility group box domain containing)
- MXD1 (MAX dimerization protein 1)
- ERC2 (ELKS/RAB6-interacting/CAST family member 2)
- ETS2 (ETS proto-oncogene 2, transcription factor)
- ANXA1 (annexin A1)
- CHD1 (chromodomain helicase DNA binding protein 1)
- LMO7 (LIM domain 7)
- KIF1B (kinesin family member 1B)
- RNF149 (ring finger protein 149)
